Gene set: O-Glcnacylation Age-Related Switch Mature GSE143388 2
Species: Mus musculus
Database: Enrichr library RNAseq Automatic GEO Signatures Mouse
Study: GSE143388
Set type: genes differentially expressed between conditions of a GEO RNA-seq study

Up-regulated or higher (250):
Mcm2, Rtf2, Trap1, Ctsb, Pmf1, Rgcc, Sdhb, Maged1, Aldh3b1, Ncapd2, Safb, Gdf15, Uqcrq, Creld2, Tbrg1, Sh3glb2, Tmed3, Uqcr11, Ndufa2, Trim35, Ptgds, Slc35a4, Bckdk, Serpine2, Pycr3,
Calb2, Cyc1, Erdr1x, Otub1, Napa, Bub3, Abcf2, Carmil1, Acsbg1, Park7, Pkm, Mecr, Gna11, Ppie, Mcrip2, Atp13a1, Atp5po, Chac1, Ndufv1, Sod1, Rpgrip1, Zwint, Ddost, Ldhb, Hnrnpm,
Exosc7, Rrp36, Trmt2a, Ndufs7, Mrpl37, Ubb-ps, Rpn1, Wscd1, Kif20a, Lig1, Uqcrc1, Aldh18a1, Prmt7, Ncbp2as2, Dcakd, Psmc4, Prmt2, Ddx56, Ilf3, Cdh4, Aamp, Mrpl28, Npas3, Exosc4, Yif1a,
Sgta, Abcf3, Ddx39a, Gtf2f1, Mdh2, Dvl3, Slc16a2, Gstm1, Nop53, Lrpap1, Exosc10, Eif4ebp1, Ncaph2, Acadvl, Fen1, Psmc3, Glb1, Matn2, Gpn1, Smpdl3b, Psmb6, Pepd, Ech1, Lgmn, Poll,
Aars1, Nsfl1c, Aco2, Ebf1, Spon1, Hmbs, Tle6, Nars1, Ftl1, Shmt2, Dglucy, Snx17, Slc38a10, Ngdn, Poldip3, Itm2c, Nup62, Gfpt2, Ewsr1, Ndufa8, Pgap4, Cdk5rap3, Brd3, Tmbim6, Impa2,
Farsa, Ccdc86, Gm15583, Ndufs8, A430005L14Rik, Ndufs2, Bcan, Yars1, Asns, Guk1, Etfb, Anapc5, Nupr1, Slc22a17, Rdm1, Wdr18, Cd81, Clpp, Crip2, Ruvbl2, Pycr1, Alg3, Dpysl2, Clybl, Slc25a39,
Tcn2, Gm14138, Cct7, Cope, Pold2, P4htm, Jpt1, G0s2, Rpa2, Ndufb8, Slc27a1, Ciapin1, Ncan, Gm2a, Aldoa, Larp1, Tm2d3, Cnnm4, Dbnl, Gpc1, Aip, Ntmt1, Rps19bp1, Ranbp3, Cdca8,
Tmem109, Ubb, Ldha, Psma7, Pold1, Chchd6, Tmem222, Slc3a2, Eif6, Traf2, Kif22, Uck1, Ndufa10, Ctnnbl1, Hacl2, Coa3, Phgdh, Nucb1, Mafg, Lman2, Fbxw5, Pck2, Rrp9, Ssna1, Exoc7,
Mars1, Fuca1, Alad, Mfge8, Uqcr10, Snd1, Pfkl, Tmed9, Abhd11, Yif1b, Cdk2ap2, Rtcb, Pgam1-ps2, Mrpl2, Ncs1, Glmp, Klf10, Tssc4, Pigs, Afap1, Rnaset2b, Rhbdd3, Grpel1, Gm13835, Cars1,
Psmg1, Mid1ip1, Cuedc2, Ecrg4, Timm50, Dus1l, Cst3, Ddx25, Uqcrc2, Scamp4, Psmb3, Il11ra1, Psmd2, Nop56, Sars1, Spout1, Kars1, Cdc20, Gm28635, Tacc3, Eno1, Polr2e, Idh3g, Herpud1, Stk25

Down-regulated or lower (250):
Ociad2, Hnrnph1, Cd109, Hypk, Trim59, Ube2v2, Dnajc10, mt-Nd2, Ywhaz, Pcmtd1, Mest, Hbb-bs, Npm1, Depdc1a, Peak1, Mrps6, Ranbp2, Gnpnat1, Dynlt3, Tsg101, Ppp1r2, mt-Atp6, mt-Nd1, Klhl9, Vav3,
Cycs, Ube2d3, Ube2e1, Cpsf6, Cenpk, Eeig2, Pdcd10, Tm9sf3, Ptges3, Rnf13, Hsd17b12, Marcks, Mob4, Snhg11, Ramac, Atp5pb, Sparc, Casp3, H3f3a, Fbxo11, Nptn, Lsm12, Arf4, Ccnc, Ube2w,
Cdkn1b, Rfk, Prpf40a, Rpl22l1, Cacybp, Mtrnr2l7, Uchl5, Selenof, Ccnh, Tmx3, Atl3, Trim9, Ugp2, Erp44, Samd8, Fam13b, Peg3, Ep300, Prrc2c, Cops2, Tceal8, Trappc2, G3bp2, Sppl2a, Vps35,
Ap3s1, Gabrg1, Ncbp2, Naa50, Eif2s1, Ssb, Zfp326, Cfl2, Lrrc58, Lsm5, Gsk3b, Psip1, mt-Atp8, Cept1, Cstf3, Hba-a1, Rnf7, Akap12, Fam98b, Fbln2, Tmx1, Nae1, Ptpn14, Hprt1, Kitl,
Mtpn, Lamp2, mt-Nd4, Srsf3, Pon2, Ak3, Srsf1, N4bp2l2, Rhoq, Cetn2, Pfn2, Hnrnpdl, Katnbl1, Cul5, Srsf10, mt-Cytb, Azin1, Rlim, Dcun1d1, Itgb1, Gm5641, Tmem35a, Knl1, Setd5, Kat6a,
C1d, Cmpk1, Dock10, Txnl1, Dnaja2, Scoc, Crk, Mtss1, Bclaf1, Acta2, Vma21, Sub1, Cdc42, Golga7, Nipa2, Ppp3r1, Actb, Orc4, Wasf2, Zranb2, Chp1, mt-Co1, Chordc1, Neto2, Lars2,
Sh3bgrl, GM15662, Rab9, Rap1a, Id2, Smim15, Dclk1, Prune2, Gdi2, Cab39, Rnf138, Cd24a, Arl8b, Rhoa, Ube3a, Wwtr1, Zfp871, mt-Nd5, Ipo7, Ddx3x, Tpp2, Idi1, Capza2, Srrm1, Golph3,
Snrpb2, Nudt4, Zhx1, Vgll4, Cnot6, Dhx15, Abhd2, Hba-a2, Actr3, Gtf2a2, Ccng1, mt-Co2, Pgrmc1, Cdc27, Septin7, mt-Nd6, mt-Nd4l, Tagln2, Ubxn7, Myo6, Bmpr1a, Clcn3, Atrx, Dck, Cd164,
Top2b, Supt16, Hnrnpa2b1, Arhgap5, Dars1, Eloc, Arfip1, Ublcp1, Zdhhc9, Vamp7, Tmem167, Rtn4, Cpne3, Srcap, Mzt1, Tm2d1, Lnpep, Rbis, Tspan6, Stt3b, Birc6, Cxadr, Dld, Smarca5, Psma3,
Cbl, Xiap, Mob1a, Bpnt2, Acer3, Sumo2, Etf1, Cbx3, mt-Nd3, Haus3, Rap1b, Peg10, Lypla1, Tpt1, Arpc5, Vbp1, Ddx6, Tm9sf2, Erhrt-ps, Mcts1, Anp32a, Rab18, Slc5a3, Sgk1, Ppp2r2a
